Organism: Homo sapiens
Source: CM4AI KOLF21J CRISPRi Gene Perturbation Atlas, Harmonizome

Up-regulated genes (220):
ABCA13, ABHD15, ABI3BP, ACKR3, AGAP4, ALG9, ALOX15B, AMBP, ANKRD63, APOBEC3B, APOL6, AR, ARF6, ARG1, ARHGAP15, ARHGAP20, ASCL2, ASPA, AWAT1, B3GALT2, B3GNT8, BTBD18, C17orf114, C3orf80, C5orf46,
C7orf33, CACNA2D4, CAPN14, CAPN8, CATIP, CCDC73, CCDC9B, CCL27, CCN5, CCNO, CD19, CD1C, CELF3, CFAP126, CFAP157, CLCA1, CLDN5, CLEC3A, CLEC5A, CLRN2, CLUL1, CRTAM, CSAG1, CSF3R, CSNK2A2IP,
CSRP3, CTDSPL, CXCL17, CYP4B1, DAND5, DDX43, DEFB106B, DEFB134, DERL3, DIO3, DLK2, DNAJB13, DPPA3, DSG2, DUSP16, DYRK1A, ELAC2, ELN, ENO2, EQTN, EXTL1, F2, FAHD2B, FBXL13, FBXO25,
FEZF2, FJX1, FSHR, FYCO1, GARIN6, GBP1, GCSAM, GINM1, GIPR, GNPTG, GPR26, GPR75, GPX8, GZMM, H3-5, HAPLN1, HHEX, HLA-DPA1, HLF, HTR5A, ICAM4, ICAM5, IFITM10, IL2RA, ITGA2,
KCNJ15, KCNN1, KLF2, KLK3, KLK7, KLKB1, KLRF1, LCTL, LIPJ, LOXL4, LPAR5, LRRC51, LRRC72, LY6G6C, LYZL6, MAD2L1BP, MAEL, MAGEC3, MAMLD1, MEMO1, MGAM2, MMEL1, MORC1, MOS, MS4A15,
MS4A5, MYBPC2, MYEOV, MYH8, NAA35, NCKAP1L, NFATC2, NOG, NR2F1, NUP37, NUP42, NUTM2D, OR2AT4, OR56B1, OR6M1, OR7D2, OR8D4, OTUD6A, OXER1, P2RY6, PCDHA8, PCDHB10, PCDHGA11, PGA4, PLA1A,
PLAAT4, PLPP4, POFUT1, PRG2, PRKAG3, PRP4K, PTGER1, PTPN20, PTPRA, RASL10A, RBBP8, RELCH, RGCC, RIMBP2, RNF224, RNF227, RPL21, RSPO3, RUMY3, SBK1, SELP, SEMG1, SERPINB3, SHCBP1L, SIGLEC11,
SLC15A5, SLC17A2, SLC25A41, SLC51B, SLC6A12, SLITRK1, SLX1A, SMIM45, SMIM5, SNX6, SPATA3, SPATA4, SPRR1B, SSTR1, STAG1, STEAP4, STRN4, TARS1, TAS1R3, TAS2R19, TASOR2, TCF21, TCF23, TDRD15, TEKT2,
TEKTL1, TEX26, TMEM132C, TMEM156, TMEM236, TMPRSS15, TMPRSS3, TOMM70, TP53AIP1, TPCN1, TRAFD1, TRIM31, UGT1A8, VMA21, VPS39, WDR90, ZC3H12D, ZFP42, ZNF436, ZNF593OS

Silenced gene: FAM170A
